BRD-K35308744
Homo sapiens, Harmonizome dataset LINCS L1000 CMAP Chemical Perturbation Consensus Signatures

Set type: small molecule perturbation
Association: gene-small molecule associations by differential expression of gene following small molecule perturbation
Measurement: gene expression by L1000 assay

Increased expression (233):
MTUS1, MOCS1, FRY, RNF39, TAF1D, ETV5, MAGI1, SPRY2, PCBD1, PLEKHA1, NUP210, ARID5B, EGFR, TCF7, CHD9, DELE1, ABL2, SEC24C, BCL6, HSPA6, HNRNPA3, TMCC1, FBXW4P1, IL20RA, TLR2,
ICAM1, TNFSF10, GAREM1, MORC4, SLC12A7, HOXB7, DCP1A, ATXN2, ZNF12, FZD2, OR10H3, CNNM2, GSTK1, TLE1, CXCL14, IER5, CNOT7, ADGRL3, NOD2, IL19, FTO, GOLIM4, CIAPIN1, PIEZO2, ARFGEF2,
DPY19L1, HMBOX1, PHACTR4, NPIPB3, MAPK13, KIF5A, SETD5, ZMYND8, KLHL28, RPS27L, EDEM1, PTPN6, LIG3, STAT5A, RUFY3, ECHDC3, SETD6, TNFRSF10B, BTBD18, EXPH5, ZNF557, WBP4, PANX1, INHBC, OPHN1,
PDPR, CLUHP3, PTCH1, MMP26, ZBTB44, USP4, PGLYRP4, NFKB1, TRIM9, SPTBN1, CLIP1, SLC38A7, KCNK1, LIMS1, HELZ, IGF1R, SOX4, NOP53, NAT9, ZNF721, NFIB, HAUS2, ZNF611, HFE, PNMA2,
MTCL1, CTSE, GALNT6, DRAM1, ADAM17, FMO4, LRRC41, GDF10, TNIK, RRAD, INTS9, EPB41L3, FAM174B, HTATSF1, IL36G, IRF9, FBXW12, TMEM260, HEATR1, TACC2, GATB, TAOK1, EDEM2, KIF16B, GGT5,
ADORA2B, OPRPN, SERPINA1, CDC42EP4, LSM5, DEFB4A, RAPGEF5, ITSN2, ITIH5, SPINK5, MED13, PGRMC1, DSG3, LIMS3, FDXR, SCAF8, ATR, TRIM66, SLC27A2, TNFSF14, RABEP2, MED12, MAPRE2, KRT1, TGIF1,
SLC39A8, SOS1, PPFIBP2, SEC31B, ALPK1, HHAT, WDFY3, SFTPB, MBNL2, NOL8, MFSD11, HOXB6, SLC35D2, OSMR, RBM39, VWA8, PCSK6, DLG5, CCKAR, TMEM176B, HPSE2, GREB1L, FLT1, SS18, SPON2,
PURA, GJA4, SGPL1, CFB, STRA6, LRCH1, DOCK2, ZNF160, FBXW7, ARHGAP15, LPP, BIN3, TCHH, NFKBIA, ABLIM1, HLA-DQB2, HOXB5, ARID4B, INVS, OAS3, FLCN, PLXDC1, POU2F1, TAF4B, HYAL1,
KCNJ2, AP1G2, UGP2, CACNB2, SMPDL3A, ARID1A, ARHGEF40, FBN2, TFCP2L1, PMCH, OCA2, FOXN3, F2R, PELI2, KRT2, BRD2, LAMA2, MACF1, SULT1C2, REL, SCN10A, HTR3A, NRXN1, HSPH1, DENND3,
FRAS1, HHLA1, CDH5, CLSTN3, NUDT9, TMT1A, TSC22D2, COQ9

Decreased expression (294):
POLB, HDAC2, PPP1R2C, PPAT, FOXE3, SRF, MEPE, KDELR2, S100A5, ING2, PAX9, IAPP, ANTXR1, CYTH1, LDHC, GCHFR, NDST4, SLC14A1, CDC40, NACA2, RASSF8, NAA50, SAC3D1, HTR6, VCX2,
CTRC, RNF114, PRUNE1, PRM2, NLGN4X, GTF2A1, GAPDHS, PADI4, SLC25A14, ASMT, INTS8, CTNNBIP1, SPA17, USP1, ASH2L, YKT6, SMG7-AS1, RIBC2, SLC25A17, OTUD7B, GSTM3, ETF1, DEFB126, OR2J2, HBQ1,
PACC1, PLK4, PROP1, SLC30A4, NUDT1, KCTD5, GFI1B, CDC25A, CCDC85B, BTC, PPP1R2, ST3GAL5, PRRX2, TATDN2, ZMYM6, ACTL7B, APH1B, AP2S1, AKAP3, H1-2, GLRX5, ATP6V1A, UNC119B, HRH4, ACTN3,
HAUS6, EGR4, AVPR2, NKX2-2, RRAGA, ZNF257, EDDM3B, SRP54, RBL1, UBE2S, TTC4, GHRH, ASIC3, ODC1, INTS12, GPATCH3, CTAGE11P, P2RX2, CNKSR2, HIRA, WASF1, CELA3B, RPL10L, RINT1, PAPOLB,
FIP1L1, ACSBG2, UQCRFS1, MAP6D1, VAMP3, ADAM7, RSPH6A, DBF4, SYN3, SLC2A8, CLCN1, STIL, SHQ1, EHD1, SSX7, ADSL, TEX30, MED20, DTX3, SLC37A4, FIRRM, UCP3, ARHGAP28, ZFPL1, ACTL6B,
DRG1, HSDL2, RHD, DDI2, CERK, WFDC8, NUP160, CPA1, SNX6, GPR6, POP4, KDM5B, SLC1A5, CSN1S1, SEC13, IBSP, RS1, PSMC1, OGFOD2, DDHD2, CLTCL1, DHPS, MKRN2, E2F6, CTDSP2,
CCNE1, GALNT3, CCNE2, POLR2L, CBFA2T2, ERLIN1, KIR2DS4, TRIT1, ZNF613, YIF1A, PIAS2, GPATCH1, DDX4, STRAP, NCR1, LIMS2, TMEM158, ITGAE, TPTE, OBI1, FKBPL, MIR600HG, POLR2D, CASC3, CLN5,
GLRA3, LLGL1, SELENOW, TRAPPC11, TKTL1, PRPS1L1, ADISSP, HBE1, TCEAL2, S100A13, SLCO5A1, NIPAL3, SPAG11B, MBNL3, CELA2A, ANKRD27, UBN1, P3H2, RFC1, RECQL4, NME8, FBXO24, STK26, GYPA, HOXD10,
IFT56, MNS1, RAB30, LRIT1, DESI1, RDH8, LRRC14, TAX1BP3, FEN1, GLO1, PAQR5, RAD51, GCNT2, ICOS, DLEU1, ELK1, PLAAT1, TGDS, RER1, C11orf24, ADIPOR1, ZBTB6, BMP8B, DHX57, LMO1,
CFAP43, PDE7B, FAF1, TAF11, CAPN1, HMGN1, CDKL1, AURKC, EXOSC9, CCN5, LRRC15, MED27, RPUSD2, HOXD9, NKX6-1, COG5, CPAP, IFI30, ERCC6L, AQP2, PRSS50, SLC12A1, FOCAD, PPP4R3B, IRGC,
MAGEB2, APBB1IP, CR1, HOXD13, GNPDA1, OPRK1, ELSPBP1, FGFR3, MAPK1IP1L, TBX21, EMC1, NXF2, PGK2, GTF3C4, KLHL7, WRAP73, CLPS, IL17A, GLS, ADI1, GOLGA7, SLC25A36, ACP3, PPP2R3C, SLC9A1,
RBMXL2, BCL11B, VAX2, ERMP1, CLIC3, CELA3A, HBBP1, GDI2, TRIM17, TCF21, EYA3, MLF1, CLSTN1, LY6G6D, CCNB1, KCNMA1, PNLIP, TMCO1, CEP290
